Organism: Homo sapiens
Source: Harmonizome dataset Tahoe Therapeutics Tahoe 100M Perturbation Atlas
Set type: drug perturbation
Association: gene-drug perturbation associations by differential expression of gene following drug perturbation
Measurement: gene expression by RNA-seq

Increased expression (100):
ERRFI1 TGFBI HYCC1 TENT5A AVL9 GBE1 NAMPT TRIO LIMS1 P4HA2 KCNMA1 LRRFIP1 ATP13A3 COG5 RABGEF1 FAM13A AUTS2 OGA GOLGA4 ANKRD17 LOXL2 MMAB PRELID2 LAMB1 PDIA6
HUWE1 EIF1 MARCHF6 YEATS2 UBA6 SETD5 ELL2 PHC3 AKAP9 LGALS3 ETS1 ANKIB1 CNOT8 GNAI3 FMNL2 HOOK2 CADM1 RASA2 SLMAP CA12 CELF1 P4HA1 MT2A CDC25C CDH11
SBF2 ARRDC3 HELZ RAB6A TNKS SND1 ZZZ3 SEC24D GOLT1B SECISBP2L NAP1L1 PRSS23 SEC24A RBM25 MKI67 RPL37 PUM2 NEDD4L UGCG CDC73 RNF24 IGFBP6 CDH13 TIAL1 SFTPA2
HNRNPU COL6A2 FNIP1 BTRC MT1X VPS13B BACE2 CENPC ANTXR2 RARS1 MRPL1 TMF1 MMP12 WSB1 CPEB4 CTNNB1 TTK ZNF654 SBNO1 BHLHE40 PLAUR FAR1 EXOC1 BRAF HP1BP3

Decreased expression (100):
- GAPDH (glyceraldehyde-3-phosphate dehydrogenase)
- IGFBP3 (insulin like growth factor binding protein 3)
- FTH1 (ferritin heavy chain 1)
- SERPINE1 (serpin family E member 1)
- ENO1 (enolase 1)
- COL6A1 (collagen type VI alpha 1 chain)
- VEGFA (vascular endothelial growth factor A)
- LDHA (lactate dehydrogenase A)
- FN1 (fibronectin 1)
- PHLDA1 (pleckstrin homology like domain family A member 1)
- FNDC3B (fibronectin type III domain containing 3B)
- IL6 (interleukin 6)
- COL1A1 (collagen type I alpha 1 chain)
- UBC (ubiquitin C)
- POTEF (POTE ankyrin domain family member F)
- CYP1B1 (cytochrome P450 family 1 subfamily B member 1)
- TPT1 (tumor protein, translationally-controlled 1)
- PTMA (prothymosin alpha)
- LOX (lysyl oxidase)
- EXT1 (exostosin glycosyltransferase 1)
- NDRG1 (N-myc downstream regulated 1)
- TMEM158 (transmembrane protein 158)
- EGR1 (early growth response 1)
- PKM (pyruvate kinase M1/2)
- VIM (vimentin)
- UBR5 (ubiquitin protein ligase E3 component n-recognin 5)
- ITGA3 (integrin subunit alpha 3)
- AKAP12 (A-kinase anchoring protein 12)
- HLA-C (major histocompatibility complex, class I, C)
- NCOR2 (nuclear receptor corepressor 2)
- COL1A2 (collagen type I alpha 2 chain)
- SDC4 (syndecan 4)
- FTL (ferritin light chain)
- HLA-B (major histocompatibility complex, class I, B)
- MYH9 (myosin heavy chain 9)
- HNRNPC (heterogeneous nuclear ribonucleoprotein C)
- SRRM2 (serine/arginine repetitive matrix 2)
- TFPI (tissue factor pathway inhibitor)
- PNRC1 (proline rich nuclear receptor coactivator 1)
- TAGLN2 (transgelin 2)
- HSP90B1 (heat shock protein 90 beta family member 1)
- ZNF395 (zinc finger protein 395)
- TMSB10 (thymosin beta 10)
- ALCAM (activated leukocyte cell adhesion molecule)
- HM13 (histocompatibility minor 13)
- HLA-A (major histocompatibility complex, class I, A)
- F3 (coagulation factor III, tissue factor)
- EPAS1 (endothelial PAS domain protein 1)
- RPLP1 (ribosomal protein lateral stalk subunit P1)
- SPARC (secreted protein acidic and cysteine rich)
- RNF213 (ring finger protein 213)
- DDX17 (DEAD-box helicase 17)
- MAP1B (microtubule associated protein 1B)
- TXNIP (thioredoxin interacting protein)
- SLC39A14 (solute carrier family 39 member 14)
- GLIS3 (GLIS family zinc finger 3)
- PLOD2 (procollagen-lysine,2-oxoglutarate 5-dioxygenase 2)
- CRIM1 (cysteine rich transmembrane BMP regulator 1)
- LMNA (lamin A/C)
- HSP90AA1 (heat shock protein 90 alpha family class A member 1)
- BRD2 (bromodomain containing 2)
- NABP1 (nucleic acid binding protein 1)
- TXNRD1 (thioredoxin reductase 1)
- PGK1 (phosphoglycerate kinase 1)
- AP2B1 (adaptor related protein complex 2 subunit beta 1)
- PTGS2 (prostaglandin-endoperoxide synthase 2)
- ECE1 (endothelin converting enzyme 1)
- VDAC1 (voltage dependent anion channel 1)
- CBX3 (chromobox 3)
- RPS11 (ribosomal protein S11)
- HSP90AB1 (heat shock protein 90 alpha family class B member 1)
- PSD3 (pleckstrin and Sec7 domain containing 3)
- CDK6 (cyclin dependent kinase 6)
- HILPDA (hypoxia inducible lipid droplet associated)
- SIK3 (SIK family kinase 3)
- RIGI (RNA sensor RIG-I)
- FAM20C (FAM20C golgi associated secretory pathway kinase)
- MTDH (metadherin)
- MAP4K4 (mitogen-activated protein kinase kinase kinase kinase 4)
- RUNX1 (RUNX family transcription factor 1)
- H3-3B (H3.3 histone B)
- WDR45B (WD repeat domain 45B)
- FBXO11 (F-box protein 11)
- ARPC2 (actin related protein 2/3 complex subunit 2)
- HIPK2 (homeodomain interacting protein kinase 2)
- CSDE1 (cold shock domain containing E1)
- RALY (RALY heterogeneous nuclear ribonucleoprotein)
- IARS1 (isoleucyl-tRNA synthetase 1)
- PABPC1 (poly(A) binding protein cytoplasmic 1)
- EIF2AK2 (eukaryotic translation initiation factor 2 alpha kinase 2)
- ACTG1 (actin gamma 1)
- PDE10A (phosphodiesterase 10A)
- COL7A1 (collagen type VII alpha 1 chain)
- AZIN1 (antizyme inhibitor 1)
- SRP72 (signal recognition particle 72)
- PLOD1 (procollagen-lysine,2-oxoglutarate 5-dioxygenase 1)
- AKT3 (AKT serine/threonine kinase 3)
- MYADM (myeloid associated differentiation marker)
- QKI (QKI, KH domain containing RNA binding)
- ABL2 (ABL proto-oncogene 2, non-receptor tyrosine kinase)

Gene set: Cytarabine_SW 1088
Cytarabine perturbation in SW 1088 cell line (Tahoe Therapeutics)
